Perturbed factor: HES6 (DataSet_03_117)
Organism: Homo sapiens
Source: KnockTF
Method: differential expression after knockdown or knockout of a transcription factor or cofactor; direction is not given

Most changed genes, in the source's order (500):
RPPH1, LOC338758, TNFSF10, KRTAP21-2, IFNB1, GBP4, IFIT2, HES6, CXCL10, TNFSF13B, APOBEC3G, E2F2, RSAD2, BMP2, PPAN, CCL20, PNN, POLR1C, CSF2, DLL1, BCYRN1, H4C3, GBP2, SNORA70, IER3,
NDP, MAT2A, GBP5, OASL, ZNF581, IFIT3, CCL8, ZBP1, GEMIN4, KRTAP20-2, GMPR, TRABD, CYB5D1, MRPL34, LIF, ZNF324, CMPK2, TNFAIP3, MFAP5, GDF15, SLC20A1, H4C5, LOC400759, ZC3H12A, ZCCHC3,
IGFBP6, ARGLU1, GBP1, SAMD9, NOL12, WARS1, PABPN1, IFI6, RALB, WNT5A, HERC5, FASTKD5, RBM4B, TARDBP, MAFA, LOC400027, HNRNPA0, NAT9, TDRD7, PPRC1, SNHG4, MCUB, SURF6, KRT34, EFNA1,
P2RY11, FAM53C, TSEN54, PTRH2, TNFRSF12A, RPL13A, DUS3L, FAM156A, THOC6, LIPA, IFNL1, VMP1, POLD1, PDXP, SNHG5, SLC25A19, RRS1, KRTAP7-1, ZIC2, RASGRP3, SRRM2, SNORD31, SNORD56, SAC3D1, CLDN23,
VAMP2, CREBZF, FSTL1, RFC4, ZDHHC18, PPP1R3C, SUSD2, PDRG1, CXCL2, OSR1, ASB1, CYP2J2, CD38, NCOA5, TMEM177, APOL6, SCARB2, IFIH1, ACTG2, ALKBH2, SNORD4A, SAMD9L, STAT5B, PCDH17, STX1A,
SNRPA, ZNF696, DGCR8, DXO, SOX21, ADAM9, EGR1, TCF3, NXT1, SNAPC4, CCL5, GNG12, PLD5, MLKL, TLCD3A, BATF2, ZNF239, GFPT1, RBM33, RIGI, LOC93622, PLSCR4, NR2C2AP, PPP1R10, CLUH,
RGS19, CX3CL1, PHF23, ACTA2, FJX1, DDIT4, SNORD35B, NT5C3A, EMC6, MMP9, EPM2AIP1, HLA-E, RCL1, LOX, MRPS26, POGK, NGDN, TRMU, CNOT3, POLR1H, MLL4, NEDD4L, ANKRD54, WDR6, TWIST1,
LOC143666, FHOD1, ZNF134, PDZD2, PISD, H1-0, SNHG11, ZNF133, MIDN, BYSL, MAP1S, POP7, VPS37B, SPARC, AP4B1, RBM17, TMEM123, ZNF7, LRP5L, DHX33, LSM7, ISG20, TSSC4, UBE2T, BCL2L13,
RHOT2, CHST10, ADM, IL13RA1, SLC25A37, CCDC12, ZNF512, IL11, POLE, TMEM39B, TAP1, ERF, POU4F1, EPHA4, SNORA64, UHMK1, ZBTB48, HLA-DMA, ZSCAN9, SETD1A, DDX55, DIO2, PPIF, IER5, MOXD1,
HIC2, RECQL4, OPTN, ZFPM1, ASPHD2, SNORA10, ARID3A, STAG3L2, MIGA2, PPP1R15A, EIF4A2, TBP, SH2B1, KRT10, IMPDH2, ZMYND19, RPUSD4, MEF2D, PCGF1, ACIN1, IRX3, TMEM62, HSPA5, NCOA7, TRIM45,
UNC93B1, ZNF17, DCBLD1, LRFN4, ADO, BRPF1, GNRH1, TMEM107, GMEB2, SNRPF, RAB22A, ELAVL1, EPHB4, PUS3, FBXO6, POLR2D, RND3, DPM3, UIMC1, CENPB, ZNF614, SOX12, TEX10, GPR3, GYG1,
GRPEL2, FRZB, ZBTB9, CDA, IFI16, ZNF232, PPAT, GLS, CHERP, ZNF33B, RABGGTB, OGT, ATXN7L2, TOMM40, POLE3, RPL7A, CCL3, TRMT1, ENDOD1, IFIT1, SSTR2, CSTF3, ZNF281, CDCA8, CRKL,
EHD4, NUP85, MCOLN2, HLX, CDCA5, PGS1, FAM110B, PLS3, ZNF692, EGR2, CEMIP, DIDO1, MEPCE, RBM5, PAXIP1, RPP21, EXOSC4, POLR1E, BATF3, SRPX, NXF1, HACD4, RPUSD2, TAF6L, CYCS,
IGFBP2, GRN, WHR1, JARID2, DKC1, MRPS17, CELSR3, H1-10, LEPROT, PLAGL2, METTL3, SMAD3, CITED2, LRRC14, ZRANB2, KLHL21, IER5L, CRIM1, FOS, FLRT2, LBP, RPL35A, FRAT2, ELF1, GNS,
TMA7, ZNHIT2, PRICKLE4, SVEP1, SPPL2A, TSC22D2, YTHDF1, YJU2B, SNORA33, CHAMP1, E4F1, RPS21, ZNF341, CDC25A, PDGFRL, TBX2, ABL2, ISG20L2, BRD2, TCN2, TIMM10, CIPC, QTRT1, GUSB, PRMT6,
TLR3, ZNF416, AVPI1, SOX3, BCL9, DAPK3, ZBTB5, MT1X, B3GNT2, ZNF548, MRPS21, TSEN2, PGAM1, BCAR1, FBXL15, PIM2, STT3B, MYD88, RGS2, LIN7B, TMEM101, PIGK, DHX35, SNORD68, CLCF1,
TMEM171, RBP1, MSX1, NOMO3, DNASE2, SP110, TTYH3, FNBP4, SNORA25, PI4KAP2, NUCB1, PURB, SPATA2, NMI, TRIB1, IL18, BRD1, RNASEH1, COX19, SAFB, ANKRD30B, GEMIN6, FBXW9, RELB, TXLNA,
ZNF529, PLOD2, PHLDA1, MR1, PDCD2L, ANXA2P1, HNRNPAB, DPF1, GDF5, PAFAH1B1, PUS1, ZNF282, OGFR, FEM1A, TJAP1, NLRC5, APBB3, TAF4, SAMHD1, HSP90B1, TFAP2C, CDK5R1, NKRF, ZNF486, EMILIN2,
SLC44A1, SLC2A12, MRPL33, SCPEP1, ZBED5, LIME1, UBL4A, SNORD35A, SFXN1, SGCE, DTX3L, ZNF775, TXNDC15, FOXC1, RBM15, FCGRT, CAPN15, RPL23, HSPE1, ATL3, ETS2, POLRMT, RPL36AL, SLC39A6, SLC39A11,
RAB40C, CPVL, MRM3, PELI2, HLA-DRA, ZNF573, TM9SF2, WDR74, MAP6D1, ZNF263, BLOC1S4, PABPC4, EXOSC5, CPQ, IMP3, CD68, SPOCK1, HJURP, COL5A2, ATF6, ABHD17C, ARHGAP19, PID1, ST6GALNAC6, MRPS25
